Vandetanib_HS-578T
Homo sapiens, Harmonizome dataset Tahoe Therapeutics Tahoe 100M Perturbation Atlas

Vandetanib perturbation in HS-578T cell line (Tahoe Therapeutics)

Set type: drug perturbation
Association: gene-drug perturbation associations by differential expression of gene following drug perturbation
Measurement: gene expression by RNA-seq

Increased expression (100):
- IGFBP3 (insulin like growth factor binding protein 3)
- ATP13A3 (ATPase 13A3)
- SERPINE1 (serpin family E member 1)
- NDRG1 (N-myc downstream regulated 1)
- TRIO (trio Rho guanine nucleotide exchange factor)
- LOX (lysyl oxidase)
- COL1A2 (collagen type I alpha 2 chain)
- CADM1 (cell adhesion molecule 1)
- PABPC1 (poly(A) binding protein cytoplasmic 1)
- ELL2 (elongation factor for RNA polymerase II 2)
- SPAG9 (sperm associated antigen 9)
- GOLGA4 (golgin A4)
- RABGEF1 (RAB guanine nucleotide exchange factor 1)
- PDE10A (phosphodiesterase 10A)
- FMNL2 (formin like 2)
- SPOCK1 (SPARC (osteonectin), cwcv and kazal like domains proteoglycan 1)
- CALR (calreticulin)
- STC1 (stanniocalcin 1)
- RASA2 (RAS p21 protein activator 2)
- TTC3 (tetratricopeptide repeat domain 3)
- YWHAZ (tyrosine 3-monooxygenase/tryptophan 5-monooxygenase activation protein zeta)
- SQLE (squalene epoxidase)
- MRTFA (myocardin related transcription factor A)
- CANX (calnexin)
- HYCC1 (hyccin PI4KA lipid kinase complex subunit 1)
- ADAM17 (ADAM metallopeptidase domain 17)
- HIP1 (huntingtin interacting protein 1)
- ARRDC3 (arrestin domain containing 3)
- UBA6 (ubiquitin like modifier activating enzyme 6)
- ZCCHC7 (zinc finger CCHC-type containing 7)
- BNIP3L (BCL2 interacting protein 3 like)
- RAB6A (RAB6A, member RAS oncogene family)
- MTDH (metadherin)
- HSP90B1 (heat shock protein 90 beta family member 1)
- UGCG (UDP-glucose ceramide glucosyltransferase)
- TFG (trafficking from ER to golgi regulator)
- PRRC1 (proline rich coiled-coil 1)
- COG5 (component of oligomeric golgi complex 5)
- P4HA1 (prolyl 4-hydroxylase subunit alpha 1)
- TRAM1 (translocation associated membrane protein 1)
- PJA2 (praja ring finger ubiquitin ligase 2)
- ITCH (itchy E3 ubiquitin protein ligase)
- OGA (O-GlcNAcase)
- SLC16A1 (solute carrier family 16 member 1)
- MMAB (metabolism of cobalamin associated B)
- NPM1 (nucleophosmin 1)
- ESYT2 (extended synaptotagmin 2)
- COPA (coat protein complex I subunit alpha)
- CALM1 (calmodulin 1)
- HILPDA (hypoxia inducible lipid droplet associated)
- KIF1B (kinesin family member 1B)
- KMT2C (lysine methyltransferase 2C)
- SLC5A3 (solute carrier family 5 member 3)
- NGLY1 (N-glycanase 1)
- F3 (coagulation factor III, tissue factor)
- PDIA6 (protein disulfide isomerase family A member 6)
- ZNF148 (zinc finger protein 148)
- TBC1D23 (TBC1 domain family member 23)
- HSPA9 (heat shock protein family A (Hsp70) member 9)
- FAM13B (family with sequence similarity 13 member B)
- MARK3 (microtubule affinity regulating kinase 3)
- SRP54 (signal recognition particle 54)
- MATR3 (matrin 3)
- PICALM (phosphatidylinositol binding clathrin assembly protein)
- RYK (receptor like tyrosine kinase)
- LMAN1 (lectin, mannose binding 1)
- DLG1 (discs large MAGUK scaffold protein 1)
- WASF2 (WASP family member 2)
- CHD1 (chromodomain helicase DNA binding protein 1)
- ERRFI1 (ERBB receptor feedback inhibitor 1)
- CTNND1 (catenin delta 1)
- RERE (arginine-glutamic acid dipeptide repeats)
- WRN (WRN RecQ like helicase)
- TNKS (tankyrase)
- ZNF292 (zinc finger protein 292)
- ATP2C1 (ATPase secretory pathway Ca2+ transporting 1)
- RICTOR (RPTOR independent companion of MTOR complex 2)
- RBPJ (recombination signal binding protein for immunoglobulin kappa J region)
- TRA2A (transformer 2 alpha homolog)
- IGF2BP2 (insulin like growth factor 2 mRNA binding protein 2)
- SEPTIN2 (septin 2)
- VIRMA (vir like m6A methyltransferase associated)
- GNAI3 (G protein subunit alpha i3)
- CCNY (cyclin Y)
- TAOK1 (TAO kinase 1)
- FBN1 (fibrillin 1)
- SIPA1L3 (signal induced proliferation associated 1 like 3)
- ACTR3 (actin related protein 3)
- ITGB1 (integrin subunit beta 1)
- ERBIN (erbb2 interacting protein)
- UAP1 (UDP-N-acetylglucosamine pyrophosphorylase 1)
- DYRK1A (dual specificity tyrosine phosphorylation regulated kinase 1A)
- RNF24 (ring finger protein 24)
- DCAF13 (DDB1 and CUL4 associated factor 13)
- MLEC (malectin)
- HIVEP2 (HIVEP zinc finger 2)
- RASSF8 (Ras association domain family member 8)
- MYO9B (myosin IXB)
- ATP1B3 (ATPase Na+/K+ transporting subunit beta 3)
- BRWD1 (bromodomain and WD repeat domain containing 1)

Decreased expression (100):
- FN1 (fibronectin 1)
- MT2A (metallothionein 2A)
- VIM (vimentin)
- CD44 (CD44 molecule (IN blood group))
- TMSB10 (thymosin beta 10)
- HSPA5 (heat shock protein family A (Hsp70) member 5)
- COL1A1 (collagen type I alpha 1 chain)
- NKAIN3 (sodium/potassium transporting ATPase interacting 3)
- CDH13 (cadherin 13)
- RPL35A (ribosomal protein L35a)
- RPS8 (ribosomal protein S8)
- ZBTB20 (zinc finger and BTB domain containing 20)
- FTL (ferritin light chain)
- IER3 (immediate early response 3)
- PSD3 (pleckstrin and Sec7 domain containing 3)
- RPS6 (ribosomal protein S6)
- ALCAM (activated leukocyte cell adhesion molecule)
- DPYD (dihydropyrimidine dehydrogenase)
- RPLP1 (ribosomal protein lateral stalk subunit P1)
- PARP14 (poly(ADP-ribose) polymerase family member 14)
- RPL12 (ribosomal protein L12)
- ASPH (aspartate beta-hydroxylase)
- RPL23 (ribosomal protein L23)
- TRPS1 (transcriptional repressor GATA binding 1)
- S100A9 (S100 calcium binding protein A9)
- HSP90AA1 (heat shock protein 90 alpha family class A member 1)
- RRBP1 (ribosome binding protein 1)
- CALD1 (caldesmon 1)
- ACTG1 (actin gamma 1)
- RPL26 (ribosomal protein L26)
- WWTR1 (WW domain containing transcription regulator 1)
- DCBLD2 (discoidin, CUB and LCCL domain containing 2)
- RPL19 (ribosomal protein L19)
- RPL11 (ribosomal protein L11)
- DST (dystonin)
- UQCRB (ubiquinol-cytochrome c reductase binding protein)
- RPL36 (ribosomal protein L36)
- RPS3 (ribosomal protein S3)
- RPS19 (ribosomal protein S19)
- RBMS3 (RNA binding motif single stranded interacting protein 3)
- ATXN1 (ataxin 1)
- COL6A3 (collagen type VI alpha 3 chain)
- HMGA2 (high mobility group AT-hook 2)
- MAGI2 (membrane associated guanylate kinase, WW and PDZ domain containing 2)
- RPL28 (ribosomal protein L28)
- RPS17 (ribosomal protein S17)
- GAPDH (glyceraldehyde-3-phosphate dehydrogenase)
- HNRNPA2B1 (heterogeneous nuclear ribonucleoprotein A2/B1)
- RPL34 (ribosomal protein L34)
- CNTN5 (contactin 5)
- RIGI (RNA sensor RIG-I)
- PRELID2 (PRELI domain containing 2)
- AHNAK (AHNAK nucleoprotein)
- COL5A1 (collagen type V alpha 1 chain)
- EIF1 (eukaryotic translation initiation factor 1)
- STAT1 (signal transducer and activator of transcription 1)
- HLA-B (major histocompatibility complex, class I, B)
- FBXL7 (F-box and leucine rich repeat protein 7)
- LGALS1 (galectin 1)
- RPL37A (ribosomal protein L37a)
- IFI16 (interferon gamma inducible protein 16)
- RPL30 (ribosomal protein L30)
- SQSTM1 (sequestosome 1)
- RPS27A (ribosomal protein S27a)
- RPS12 (ribosomal protein S12)
- NAV2 (neuron navigator 2)
- RPL13A (ribosomal protein L13a)
- RPLP2 (ribosomal protein lateral stalk subunit P2)
- TPM1 (tropomyosin 1)
- TPT1 (tumor protein, translationally-controlled 1)
- POTEF (POTE ankyrin domain family member F)
- RPS20 (ribosomal protein S20)
- GBE1 (1,4-alpha-glucan branching enzyme 1)
- RPL18 (ribosomal protein L18)
- MYH9 (myosin heavy chain 9)
- SP100 (SP100 nuclear body protein)
- MAML2 (mastermind like transcriptional coactivator 2)
- PDE4D (phosphodiesterase 4D)
- S100A10 (S100 calcium binding protein A10)
- RPL37 (ribosomal protein L37)
- RPS2 (ribosomal protein S2)
- RPS21 (ribosomal protein S21)
- ANKRD12 (ankyrin repeat domain 12)
- RPS5 (ribosomal protein S5)
- RPL32 (ribosomal protein L32)
- ZFPM2 (zinc finger protein, FOG family member 2)
- EHBP1 (EH domain binding protein 1)
- ST3GAL1 (ST3 beta-galactoside alpha-2,3-sialyltransferase 1)
- MAP1B (microtubule associated protein 1B)
- PLSCR1 (phospholipid scramblase 1)
- PFN1 (profilin 1)
- LMNA (lamin A/C)
- IMMP2L (inner mitochondrial membrane peptidase subunit 2)
- GNAS (GNAS complex locus)
- NSMCE2 (NSE2 SUMO ligase component of SMC5/6 complex)
- RPL27 (ribosomal protein L27)
- RPL35 (ribosomal protein L35)
- GPC6 (glypican 6)
- PIEZO2 (piezo type mechanosensitive ion channel component 2)
- COL7A1 (collagen type VII alpha 1 chain)
